# Change Rnf168 Knocking Mcf-7 GSE106617 1

Organism: Homo sapiens
Source: Enrichr library RNAseq Automatic GEO Signatures Human
Set type: genes differentially expressed between conditions of a GEO RNA-seq study

Up-regulated or higher (250):
STX12, FAM174B, TIPRL, BTG2, AFDN, IGSF3, UBE3A, DUSP16, IRF2BPL, MB21D2, CSK, PRXL2A, AMOTL2, ZNF704, SNX27, SF3B2, SLC7A8, PPP1R9B, SNX13, EPN1, YAP1, SDC4, NSF, ZNF83, SETD7,
ITPRIPL2, CCDC85C, IFT27, RAB5A, ZKSCAN1, MMP16, KDM4A, ARHGEF3, LCOR, CNOT12, AMOTL1, CTNND1, CD82, GCC1, LYPD3, LAMB1, PTPN11, RBM3, ATXN7L3B, CASP7, TMEM131L, EIF4B, MYO1B, COPG2, KDM5B,
STK40, PNRC1, CLU, USP40, TSPYL4, CDYL2, PPP1R37, HEXIM1, MYH14, PERP, ZCCHC3, ARID5B, UBE2H, MISP, CDC42EP4, NUDT16L1, RAB11FIP3, MCCC1, PIK3C2B, ABCC5, LIMK2, PLA2G6, RNF144B, DUSP4, LIMA1,
RTL8C, TP53INP1, TOMM22, APMAP, SCARB2, RAC1, PALS1, LTBP1, CHPF2, NUMA1, EHMT1, FRAT2, ARRDC3, ATOSA, ANK3, ANKRD11, ZNF664, DUSP8, TMEM150C, HDAC1, ERLIN2, STAT3, KIF3B, XPR1, SORL1,
ENSA, PTPRJ, BCL2L13, BHLHE40, MFN1, ZDHHC7, PLEKHA6, TOP2B, SP6, MTSS2, FBP1, CDC50A, TUFT1, NR3C1, ORAI3, INPP5A, GNB1L, FOXP4, NECTIN4, RIT1, KIAA0319L, KDM2A, NFE2L1, ADPRHL1, MYO5A,
RBM5, MIMS2, JUN, DCP2, PRMT6, B4GALT1, WDR73, GTF2I, PKP1, PRKAR1A, TTC8, DZIP3, ALDH4A1, VPS26C, MOAP1, RAB3GAP1, SLC4A8, SLC33A1, CA12, IER2, BECN1, CDH1, ZFP36L1, P2RY6, PXMP4,
REEP5, RCC1L, EIF3F, EFNB2, DENR, FEZ2, FIS1, MAPK6, COG4, NBR1, BCL2L1, LMTK3, VGLL4, FUT8, NRP1, DENND11, NHSL3, KIAA1217, FECH, KLHDC10, MED29, MXD4, PKD2, TNS3, GOLGA3,
PPFIBP2, TBC1D9, SMARCE1, CDYL, EIF3FP3, PLEKHB2, EEIG2, DECR2, NCOA3, CTB-50L17.10, KDM6B, SYNJ2BP, MAP2, YTHDF2, KHNYN, WIPI2, PLEKHA8, CLSTN1, GOLGA2, ARSD, GALNT6, SDC1, STON1, FNBP1, PPM1H,
TLK2, EXOC4, LASP1, OSBPL2, DNAJB12, ELF3, TLE5, DLG5, OGFR, KMT5B, ACOX1, ERMP1, MRFAP1, PYM1, CCDC6, RAPGEF1, XPC, TAX1BP1, EXOC5, G3BP2, NFIB, ELF5, TMEM164, ABCA12, PSKH1,
MYO5B, CTTN, KIF1C, ARHGAP29, TBC1D10B, NOP53, PAFAH1B2, CRYBG1, RXRA, ENC1, HILPDA, ZNF33A, SUMF1, RABL6, PIK3R3, AKAP8L, PRKCH, CCNG2, AGGF1, ZNF467, TSC22D1, CACFD1, ST6GAL1, DCAF4, BICD2

Down-regulated or lower (250):
A4GALT, AAAS, ABCB6, ADGRE5, AGPAT1, AGPAT3, AKT2, ALDH1B1, ANKRD52, AP2A1, APEH, ARRDC1, ATAD2, ATAD3A, ATP13A2, ATP1A1, BCKDK, BCL2L12, BMP7, BOP1, BRIP1, C11orf24, CAD, CAMSAP1, CARM1,
CASKIN2, CC2D1A, CCNA2, CCND1, CD151, CDCA3, CDK2AP1, CELSR2, CHCHD10, CIT, CIZ1, CLDN7, CLN6, CTU2, CXCL12, DBNDD1, DDX39A, DENND4B, DHPS, DNMT1, DNPEP, DPAGT1, DUSP9, E2F1, E2F2,
E2F4, E2F7, EFEMP1, EHMT2, ESPL1, ESR1, FADS1, FAM111B, FAM222B, FAM234A, FANCA, FANCD2, FANCG, FANCI, FARSA, FASN, FBXO27, FEN1, FGFRL1, FIBP, FKBP10, FLII, FLNA, FNDC10, FOXRED2,
FPGS, FURIN, GAL, GDF15, GEMIN4, GEMIN5, GINS2, GNAI2, GPS1, GPS2, GREB1, GRK2, GRK6, HCFC1, HECTD3, HGH1, HIPK1, HNRNPAB, HSD3B7, HSPA8, HSPB8, HYOU1, IDH2, IGSF8, IMPDH1,
IPO4, IQGAP3, ITPK1, ITPR3, JAG2, KATNB1, KCNH2, KIAA0930, KIFC1, KLC2, KXD1, LIG1, LLGL1, LRP8, LYPLA2, MANEAL, MARS1, MAST2, MCM10, MCM2, MCM4, MCM5, MCM6, MCM7, MCMBP,
MED24, MICALL1, MKI67, MLST8, MUC1, MYBL2, MYC, MYO19, NEMP1, NETO2, NOP56, NPTN, NUDT19, NUP188, NUP214, NUP62, NUP88, P2RX4, PABPC4, PACSIN3, PAQR4, PARD6B, PCNA, PDLIM7, PELP1,
PGAP2, PIGT, PIK3R2, PIMREG, PKMYT1, PLOD1, PLXND1, PNPLA2, POGK, POLD1, POLD2, POM121, POM121C, PPDPF, PPP5C, PRKCD, PRKCSH, PROM2, PRR14, PRRC2A, PRSS23, PTPN23, PYCR1, QARS, RANGAP1,
RARA, RECQL4, REEP4, RRM2, RTKN, RTN3, RUSC1, SAPCD2, SCNN1A, SCYL1, SELENOI, SELENON, SEPTIN11, SET, SHKBP1, SHMT2, SIDT2, SLC10A3, SLC16A1, SLC1A5, SLC25A10, SLC25A11, SLC25A23, SLC25A39, SLC29A1,
SLC2A1, SLC2A4RG, SLC37A4, SLC44A2, SLC52A2, SLC5A6, SLC75A1, SLC7A5, SLX1B, SMPD4, SPAG5, SREBF1, SRPRA, SRRM2, SSBP4, SURF4, SUSD3, SYPL1, TCF25, TELO2, TEX14, TFF1, TK1, TLCD3A, TMEM129,
TMEM214, TNPO2, TONSL, TRAF7, TRAP1, TRIP13, TROAP, TSKU, TTF2, TTYH3, TUBA1B, TUBB, TUBB4B, TUBB6, TUBG1, TUBGCP2, TYMS, UHRF1, VARS1, WDR62, XBP1, XRCC3, YBX2, YBX3, ZNF703

Study: GSE106617
